Set: MAPK7 KD HUMAN GSE53394 SAMPLE 1807
Species: Homo sapiens
Database: KEA3, kinase perturbations GEO library
Content: genes that change after a single kinase is perturbed (GEO study)

Genes (332):
AARS1, ACTB, ACTR3, ADSL, AHCY, ANP32B, AP2S1, ARL6IP1, ARMC1, ARPC5, ASNS, ASS1, ATAD2, ATF4, ATIC, ATP1B3, ATP5F1C, BCLAF1, BLVRB, BZW2, C11ORF48, C1QBP, CACYBP, CANX, CCNB1IP1,
CCT3, CCT4, CCT5, CCT6A, CCT8, CDK1, CDK2AP1, CDK4, CDV3, CEBPB, CENPM, CENPN, CENPU, CKS1B, CKS2, CNBP, CNOT7, CORO1C, COX5A, COX7A2L, COX7C, CPNE3, CS, CSE1L, CSTA,
CXCL12, CYC1, CYCS, DARS1, DAZAP2, DBI, DCPH1, DDAH1, DDT, DDX21, DEK, DKK1, DLD, DNAJC9, DNMT1, DSTN, DTL, DUT, EEF2, EIF1, EIF2S2, EIF3CL, EIF3D, EIF3E, EIF3F,
EIF3I, EIF3L, EIF4A1, EIF4EBP1, EMG1, ENY2, EPCAM, EPM2AIP1, EPRS1, EXOSC8, FANCI, FBL, FEN1, GARS1, GDI2, GINS1, GINS2, GLO1, GLRX5, GNG10, GNG5, GSTM3, GTF3A, H2AZ1, H2AZ2,
H4C3, HACD2, HAUS4, HAX1, HDGF, HERPUD1, HIF1A, HIGD1A, HINT1, HLTF, HMGB1, HMGB2, HMGB3, HMGN2, HNRNPA1, HNRNPA1P10, HNRNPA2B1, HNRNPA3, HNRNPAB, HNRNPR, HPRT1, HSP90AA1, HSP90AB1, HSPA8, HSPB1,
IARS1, IARS2, ILF2, IMPDH2, IRAK1, IVNS1ABP, KLHDC2, KPNB1, KRT18, KRT19, KRT8, LAP3, LAPTM4A, MAD2L1, MARS1, MATR3, MCM2, MCM3, MCM6, MCM7, MCTS1, MCUR1, MDH1, MEA1, MELK,
MEST, MLH1, MMADHC, MREG, MRPL15, MRPL42, MRPL48, MRPL57, MRPL9, MRPS16, MT1X, MT2A, MTHFD1, MTHFD2, MTIF2, MYC, NACA, NAP1L1, NARS1, NASP, NDUFA1, NDUFV2, NHP2, NME1-NME2, NOL11,
NONO, NOP53, NPC2, NPM1, NPM3, NRAS, NSA2, NTAQ1, NUCKS1, NUCLEOLIN, NUPR1, OLA1, PABPC4, PAICS, PARK7, PBK, PCK2, PCLAF, PCMT1, PCNA, PEBP1, PFDN4, PFKP, PGAM1, PGRMC1,
PHB1, PHB2, PHGDH, PMPCB, POLR2H, PPA1, PPIB, PPP1CC, PRC1, PRIM1, PSMA1, PSMA4, PSMA6, PSMB5, PSMC1, PSMC3, PSMC6, PSMD2, PSMG2, PTDSS1, PTGES3, PTMA, PTMAP5, PTP4A2, PTTG1,
RAC1, RACGAP1, RACK1, RAN, RBM3, RCC1, RFC3, RFC4, RLIM, RPA3, RPL10A, RPL12, RPL14, RPL17, RPL24, RPL3, RPL36A, RPL37, RPL4, RPL5, RPL8, RPL9, RPLP0, RPLP1, RPS2,
RPS23, RPS25, RPS26, RPS4X, RPS6, RPS9, RRM1, RRM2, RSL24D1, RTRAF, RXYLT1, S100A10, SARS1, SCD, SEC13, SEC61B, SEC61G, SERBP1, SHLD2, SHMT2, SLBP, SLC25A3, SLC25A5, SLC38A2, SLC7A1,
SLC7A5, SNHG32, SNRNP25, SNRPE, SOD1, SPDEF, SQLE, SRP9, SRSF2, STARD7, SUB1, SUMO3, TARS1, TFF1, THOC7, TMED9, TMEM106C, TMEM147, TMEM258, TMPO, TMSB10, TOMM6, TOP2A, TPBG, TPD52L1,
TRIB3, TRMT5, TSPAN13, TUBA1A, TUBA1B, TUBA1C, TUBB, TUBB4B, TUBB6, TXNL1, TYMS, UBA2, UBE2C, UBL3, UNG, UQCRFS1, USP1, USP14, UXT, VDAC2, VPS35, VRK1, XBP1, XPOT, XRCC5,
XRCC6, YARS1, YWHAB, YWHAH, YWHAQ, ZFAND1, ZWINT
